# BRD-K17953061_-666_A375_6.0_h_10.0_um

Organism: Homo sapiens
Source: Harmonizome dataset LINCS L1000 CMAP Signatures of Differentially Expressed Genes for Small Molecules
Set type: small molecule perturbation
Association: gene-small molecule associations by differential expression of gene following small molecule perturbation
Measurement: gene expression by L1000 assay

Increased expression (66):
- 1060P11.3
- ACOT13 (acyl-CoA thioesterase 13)
- ANXA4 (annexin A4)
- CELSR1 (cadherin EGF LAG seven-pass G-type receptor 1)
- CEP70 (centrosomal protein 70)
- CKB (creatine kinase B)
- CLC (Charcot-Leyden crystal galectin)
- CLEC10A (C-type lectin domain containing 10A)
- COL1A2 (collagen type I alpha 2 chain)
- COL3A1 (collagen type III alpha 1 chain)
- COL4A5 (collagen type IV alpha 5 chain)
- COL6A1 (collagen type VI alpha 1 chain)
- CPA3 (carboxypeptidase A3)
- CPM (carboxypeptidase M)
- CRELD2 (CRELD disulfide isomerase 2)
- DCN (decorin)
- DIPK1A (divergent protein kinase domain 1A)
- EIF5A (eukaryotic translation initiation factor 5A)
- EXPH5 (exophilin 5)
- F11R (F11 receptor)
- FGFR2 (fibroblast growth factor receptor 2)
- FGFR3 (fibroblast growth factor receptor 3)
- FILIP1L (filamin A interacting protein 1 like)
- GAGE3
- GJA1 (gap junction protein alpha 1)
- H1-2 (H1.2 linker histone, cluster member)
- H2BC21 (H2B clustered histone 21)
- HLA-DQA1 (major histocompatibility complex, class II, DQ alpha 1)
- IGFBP5 (insulin like growth factor binding protein 5)
- ISYNA1 (inositol-3-phosphate synthase 1)
- LOC100505650
- LTBP1 (latent transforming growth factor beta binding protein 1)
- MMP9 (matrix metallopeptidase 9)
- NMU (neuromedin U)
- NR2F1 (nuclear receptor subfamily 2 group F member 1)
- NT5E (5'-nucleotidase ecto)
- ORM1 (orosomucoid 1)
- PBLD (phenazine biosynthesis like protein domain containing)
- PCK1 (phosphoenolpyruvate carboxykinase 1)
- PLPPR4 (phospholipid phosphatase related 4)
- PRKAR2B (protein kinase cAMP-dependent type II regulatory subunit beta)
- PTGS1 (prostaglandin-endoperoxide synthase 1)
- PTPRO (protein tyrosine phosphatase receptor type O)
- PYCARD (PYD and CARD domain containing)
- RGS10 (regulator of G protein signaling 10)
- RNASE1 (ribonuclease A family member 1, pancreatic)
- RNASE6 (ribonuclease A family member 6)
- RPL10 (ribosomal protein L10)
- SCGB1D2 (secretoglobin family 1D member 2)
- SCGB2A1 (secretoglobin family 2A member 1)
- SCUBE2 (signal peptide, CUB domain and EGF like domain containing 2)
- SERPINA1 (serpin family A member 1)
- SLC35F2 (solute carrier family 35 member F2)
- SMYD3 (SET and MYND domain containing 3)
- SNAP29 (synaptosome associated protein 29)
- SOCS2 (suppressor of cytokine signaling 2)
- SPINK1 (serine peptidase inhibitor Kazal type 1)
- TCIRG1 (T cell immune regulator 1, ATPase H+ transporting V0 subunit a3)
- THY1 (Thy-1 cell surface antigen)
- TMEM158 (transmembrane protein 158)
- TNNT1 (troponin T1, slow skeletal type)
- TPSAB1 (tryptase alpha/beta 1)
- TPSB2 (tryptase beta 2)
- UCP2 (uncoupling protein 2)
- VAMP1 (vesicle associated membrane protein 1)
- VEGFA (vascular endothelial growth factor A)

Decreased expression (125):
- ACSL1 (acyl-CoA synthetase long chain family member 1)
- AFG3L2 (AFG3 like matrix AAA peptidase subunit 2)
- ALDH1A3 (aldehyde dehydrogenase 1 family member A3)
- AMD1 (adenosylmethionine decarboxylase 1)
- AP1S2 (adaptor related protein complex 1 subunit sigma 2)
- ASXL2 (ASXL transcriptional regulator 2)
- ATP1B1 (ATPase Na+/K+ transporting subunit beta 1)
- ATP6V0E1 (ATPase H+ transporting V0 subunit e1)
- AURKA (aurora kinase A)
- BAZ1A (bromodomain adjacent to zinc finger domain 1A)
- CALM1 (calmodulin 1)
- CBLB (Cbl proto-oncogene B)
- CCNA2 (cyclin A2)
- CD59 (CD59 molecule (CD59 blood group))
- CDC25A (cell division cycle 25A)
- CDH2 (cadherin 2)
- CENPA (centromere protein A)
- CENPF (centromere protein F)
- CEP170 (centrosomal protein 170)
- CHERP (calcium homeostasis endoplasmic reticulum protein)
- CHSY1 (chondroitin sulfate synthase 1)
- CLCN3 (Cl-/H+ antiporter 3)
- CLTC (clathrin heavy chain)
- CSGALNACT1 (chondroitin sulfate N-acetylgalactosaminyltransferase 1)
- CXCL8 (C-X-C motif chemokine ligand 8)
- CYP1B1 (cytochrome P450 family 1 subfamily B member 1)
- DCK (deoxycytidine kinase)
- DDIT4 (DNA damage inducible transcript 4)
- DKK1 (dickkopf Wnt signaling pathway inhibitor 1)
- DUSP14 (dual specificity phosphatase 14)
- DUSP4 (dual specificity phosphatase 4)
- DUSP6 (dual specificity phosphatase 6)
- EIF5 (eukaryotic translation initiation factor 5)
- ELK3 (ETS transcription factor ELK3)
- EPHA3 (EPH receptor A3)
- FABP5 (fatty acid binding protein 5)
- FOSL1 (FOS like 1, AP-1 transcription factor subunit)
- FOXJ3 (forkhead box J3)
- FOXO1 (forkhead box O1)
- FZD7 (frizzled class receptor 7)
- GABPB1 (GA binding protein transcription factor subunit beta 1)
- GAS1 (growth arrest specific 1)
- GLS (glutaminase)
- GRWD1 (glutamate rich WD repeat containing 1)
- GSPT2 (G1 to S phase transition 2)
- GSTP1 (glutathione S-transferase pi 1)
- HEXIM1 (HEXIM P-TEFb complex subunit 1)
- HSPA1A (heat shock protein family A (Hsp70) member 1A)
- IER3 (immediate early response 3)
- IFI16 (interferon gamma inducible protein 16)
- IGF1R (insulin like growth factor 1 receptor)
- IL6ST (interleukin 6 cytokine family signal transducer)
- IMPA1 (inositol monophosphatase 1)
- IRS2 (insulin receptor substrate 2)
- JMJD6 (jumonji domain containing 6, arginine demethylase and lysine hydroxylase)
- KAT6A (lysine acetyltransferase 6A)
- KCTD12 (potassium channel tetramerization domain containing 12)
- KIF14 (kinesin family member 14)
- KRT14 (keratin 14)
- LAMC1 (laminin subunit gamma 1)
- LAT2 (linker for activation of T cells family member 2)
- LDLR (low density lipoprotein receptor)
- LPGAT1 (lysophosphatidylglycerol acyltransferase 1)
- MAK16 (MAK16 homolog)
- MAPK6 (mitogen-activated protein kinase 6)
- MARCKS (myristoylated alanine rich protein kinase C substrate)
- MBNL2 (muscleblind like splicing regulator 2)
- MGAT2 (alpha-1,6-mannosyl-glycoprotein 2-beta-N-acetylglucosaminyltransferase)
- MIA (MIA SH3 domain containing)
- MKI67 (marker of proliferation Ki-67)
- MLLT11 (MLLT11 transcription factor 7 cofactor)
- MYH10 (myosin heavy chain 10)
- NEK7 (NIMA related kinase 7)
- NRIP1 (nuclear receptor interacting protein 1)
- NUDT4 (nudix hydrolase 4)
- NUP62 (nucleoporin 62)
- OBI1 (ORC ubiquitin ligase 1)
- PFKP (phosphofructokinase, platelet)
- PHLDA1 (pleckstrin homology like domain family A member 1)
- PIK3R1 (phosphoinositide-3-kinase regulatory subunit 1)
- PLK1 (polo like kinase 1)
- PPP1R12A (protein phosphatase 1 regulatory subunit 12A)
- PPP2R2A (protein phosphatase 2 regulatory subunit Balpha)
- PROM1 (prominin 1)
- PRPF4 (pre-mRNA splicing tri-snRNP complex factor PRPF4)
- PRSS23 (serine protease 23)
- RAB14 (RAB14, member RAS oncogene family)
- RAPGEF2 (Rap guanine nucleotide exchange factor 2)
- RBM14 (RNA binding motif protein 14)
- RGS2 (regulator of G protein signaling 2)
- RIOX1 (ribosomal oxygenase 1)
- RPL27A (ribosomal protein L27a)
- RPL37A (ribosomal protein L37a)
- RPP25 (ribonuclease P/MRP subunit p25)
- RPS11 (ribosomal protein S11)
- SACS (sacsin molecular chaperone)
- SEC22B (SEC22 homolog B, vesicle trafficking protein)
- SFRP1 (secreted frizzled related protein 1)
- SLC19A2 (solute carrier family 19 member 2)
- SLC6A14 (solute carrier family 6 member 14)
- SOAT1 (sterol O-acyltransferase 1)
- SPRY2 (sprouty RTK signaling antagonist 2)
- SPTBN1 (spectrin beta, non-erythrocytic 1)
- SRPX (sushi repeat containing protein X-linked)
- STK17A (serine/threonine kinase 17a)
- SUV39H1 (SUV39H1 histone lysine methyltransferase)
- SYNM (synemin)
- TBC1D4 (TBC1 domain family member 4)
- TCN1 (transcobalamin 1)
- TFB2M (transcription factor B2, mitochondrial)
- TGM2 (transglutaminase 2)
- TLCD3A (TLC domain containing 3A)
- TNFRSF10B (TNF receptor superfamily member 10b)
- TNPO1 (transportin 1)
- TSC22D2 (TSC22 domain family member 2)
- TSPAN8 (tetraspanin 8)
- TXNRD1 (thioredoxin reductase 1)
- UBE2S (ubiquitin conjugating enzyme E2 S)
- UGCG (UDP-glucose ceramide glucosyltransferase)
- VGLL4 (vestigial like family member 4)
- WASHC4 (WASH complex subunit 4)
- YTHDF2 (YTH N6-methyladenosine RNA binding protein F2)
- YWHAE (tyrosine 3-monooxygenase/tryptophan 5-monooxygenase activation protein epsilon)
- ZBTB38 (zinc finger and BTB domain containing 38)
- ZC3H13 (zinc finger CCCH-type containing 13)
